Gene set: tretinoin-1636
Species: Homo sapiens
Database: Harmonizome dataset CMAP Signatures of Differentially Expressed Genes for Small Molecules
Set type: small molecule perturbation
Association: gene-small molecule associations by differential expression of gene following small molecule perturbation
Measurement: gene expression by microarray

Increased expression (100):
- ABCC4 (ATP binding cassette subfamily C member 4 (PEL blood group))
- ADORA1 (adenosine A1 receptor)
- ALDH1A3 (aldehyde dehydrogenase 1 family member A3)
- ALDH3B1 (aldehyde dehydrogenase 3 family member B1)
- BAIAP3 (BAI1 associated protein 3)
- BDKRB2 (bradykinin receptor B2)
- BTG2 (BTG anti-proliferation factor 2)
- CDH5 (cadherin 5)
- CEMIP (cell migration inducing hyaluronidase 1)
- CEP350 (centrosomal protein 350)
- CHKB (choline kinase beta)
- CLMN (calmin)
- CLTB (clathrin light chain B)
- CNP (2',3'-cyclic nucleotide 3' phosphodiesterase)
- CSF1 (colony stimulating factor 1)
- CSTA (cystatin A)
- CYP26A1 (cytochrome P450 family 26 subfamily A member 1)
- CYP26B1 (cytochrome P450 family 26 subfamily B member 1)
- DHRS2 (dehydrogenase/reductase 2)
- DHRS3 (dehydrogenase/reductase 3)
- DLK2 (delta like non-canonical Notch ligand 2)
- DLX2 (distal-less homeobox 2)
- DOP1B (DOP1 leucine zipper like protein B)
- DVL3 (dishevelled segment polarity protein 3)
- DYRK2 (dual specificity tyrosine phosphorylation regulated kinase 2)
- ELF3 (E74 like ETS transcription factor 3)
- EPAS1 (endothelial PAS domain protein 1)
- EPB41L1 (erythrocyte membrane protein band 4.1 like 1)
- FAM174B (family with sequence similarity 174 member B)
- FAM30A (family with sequence similarity 30 member A)
- FIRRM (FIGNL1 interacting regulator of recombination and mitosis)
- FOXO3 (forkhead box O3)
- FZD5 (frizzled class receptor 5)
- GADD45G (growth arrest and DNA damage inducible gamma)
- GDPD5 (glycerophosphodiester phosphodiesterase domain containing 5)
- GPRC5A (G protein-coupled receptor class C group 5 member A)
- H4C4 (H4 clustered histone 4)
- HAMP (hepcidin antimicrobial peptide)
- HCAR3 (hydroxycarboxylic acid receptor 3)
- HOMER3 (homer scaffold protein 3)
- HOXA1 (homeobox A1)
- HOXA4 (homeobox A4)
- HOXA5 (homeobox A5)
- HOXB2 (homeobox B2)
- ID1 (inhibitor of DNA binding 1)
- IGFBP3 (insulin like growth factor binding protein 3)
- IGFBP4 (insulin like growth factor binding protein 4)
- IRF1 (interferon regulatory factor 1)
- ITPR1 (inositol 1,4,5-trisphosphate receptor type 1)
- JARID2 (jumonji and AT-rich interaction domain containing 2)
- KAZN (kazrin, periplakin interacting protein)
- KIF13B (kinesin family member 13B)
- KLK6 (kallikrein related peptidase 6)
- KRT13 (keratin 13)
- MAB21L4 (mab-21 like 4)
- MED1 (mediator complex subunit 1)
- MICAL2 (microtubule associated monooxygenase, calponin and LIM domain containing 2)
- NANS (N-acetylneuraminate synthase)
- NAV2 (neuron navigator 2)
- NCOR2 (nuclear receptor corepressor 2)
- NR2F6 (nuclear receptor subfamily 2 group F member 6)
- OPN3 (opsin 3)
- PDCD4 (programmed cell death 4)
- PFKFB3 (6-phosphofructo-2-kinase/fructose-2,6-biphosphatase 3)
- PHLDA1 (pleckstrin homology like domain family A member 1)
- PLA2G10 (phospholipase A2 group X)
- PLCG2 (phospholipase C gamma 2)
- PRMT2IP (PRMT2 interacting protein)
- PRR5 (proline rich 5)
- PSME4 (proteasome activator subunit 4)
- PTGES (prostaglandin E synthase)
- PTGS1 (prostaglandin-endoperoxide synthase 1)
- RAP1GAP (RAP1 GTPase activating protein)
- RET (ret proto-oncogene)
- RFTN1 (raftlin, lipid raft linker 1)
- RGS16 (regulator of G protein signaling 16)
- SCNN1A (sodium channel epithelial 1 subunit alpha)
- SELL (selectin L)
- SIGLEC15 (sialic acid binding Ig like lectin 15)
- SIK1 (salt inducible kinase 1)
- SKAP2 (src kinase associated phosphoprotein 2)
- SLC22A4 (solute carrier family 22 member 4)
- SLC22A5 (solute carrier family 22 member 5)
- SMAD3 (SMAD family member 3)
- SOX9 (SRY-box transcription factor 9)
- SRI (sorcin)
- SRRM2 (serine/arginine repetitive matrix 2)
- STRA6 (signaling receptor and transporter of retinol STRA6)
- STX1A (syntaxin 1A)
- TGFBI (transforming growth factor beta induced)
- TMPRSS4 (transmembrane serine protease 4)
- TNFAIP2 (TNF alpha induced protein 2)
- TRAK1 (trafficking kinesin protein 1)
- TRIM2 (tripartite motif containing 2)
- TRPV1 (transient receptor potential cation channel subfamily V member 1)
- TSC22D3 (TSC22 domain family member 3)
- TSKU (tsukushi, small leucine rich proteoglycan)
- TTLL1 (TTL family tubulin polyglutamylase complex subunit L1)
- XYLT1 (xylosyltransferase 1)
- ZNF710 (zinc finger protein 710)

Decreased expression (98):
- ABHD18 (abhydrolase domain containing 18)
- ANXA1 (annexin A1)
- ARID5B (AT-rich interaction domain 5B)
- B3GNT2 (UDP-GlcNAc:betaGal beta-1,3-N-acetylglucosaminyltransferase 2)
- BMAL2 (basic helix-loop-helix ARNT like 2)
- BRIP1 (BRCA1 interacting DNA helicase 1)
- C3orf52 (chromosome 3 open reading frame 52)
- CABYR (calcium binding tyrosine phosphorylation regulated)
- CCSER2 (coiled-coil serine rich protein 2)
- CERT1 (ceramide transporter 1)
- CHRNA5 (cholinergic receptor nicotinic alpha 5 subunit)
- CITED2 (Cbp/p300 interacting transactivator with ED-rich tail 2)
- CLDN9 (claudin 9)
- CLDND1 (claudin domain containing 1)
- CLIC3 (CLIC family member 3)
- CLSPN (claspin)
- COL4A5 (collagen type IV alpha 5 chain)
- COMMD10 (COMM domain containing 10)
- CRIP2 (cysteine rich protein 2)
- CWF19L1 (CWF19 like cell cycle control factor 1)
- DNAJC22 (DnaJ heat shock protein family (Hsp40) member C22)
- EDC3 (enhancer of mRNA decapping 3)
- EGR3 (early growth response 3)
- EIF2S3 (eukaryotic translation initiation factor 2 subunit gamma)
- EIF5A2 (eukaryotic translation initiation factor 5A2)
- EXOC5 (exocyst complex component 5)
- F8 (coagulation factor VIII)
- FMO4 (flavin containing dimethylaniline monoxygenase 4)
- FSTL3 (follistatin like 3)
- FUZ (fuzzy planar cell polarity protein)
- GATC (glutamyl-tRNA amidotransferase subunit C)
- GHR (growth hormone receptor)
- GINS4 (GINS complex subunit 4)
- GNA13 (G protein subunit alpha 13)
- GRAMD2B (GRAM domain containing 2B)
- GTF2I (general transcription factor IIi)
- GUSBP3 (GUSB pseudogene 3)
- H2BC10 (H2B clustered histone 10)
- HIRA (histone cell cycle regulator)
- HMGB3P1 (high mobility group box 3 pseudogene 1)
- HS1BP3 (HCLS1 binding protein 3)
- HSPA2 (heat shock protein family A (Hsp70) member 2)
- ID3 (inhibitor of DNA binding 3)
- IREB2 (iron responsive element binding protein 2)
- IRF6 (interferon regulatory factor 6)
- JRKL (JRK like)
- KCNJ3 (potassium inwardly rectifying channel subfamily J member 3)
- KCTD20 (potassium channel tetramerization domain containing 20)
- MAMLD1 (mastermind like domain containing 1)
- MAP3K14 (mitogen-activated protein kinase kinase kinase 14)
- MED18 (mediator complex subunit 18)
- MFSD11 (major facilitator superfamily domain containing 11)
- MICALL2 (MICAL like 2)
- MOCS3 (molybdenum cofactor synthesis 3)
- MT1E (metallothionein 1E)
- MVD (mevalonate diphosphate decarboxylase)
- NMD3 (NMD3 ribosome export adaptor)
- NPY5R (neuropeptide Y receptor Y5)
- NUP62CL (nucleoporin 62 C-terminal like)
- OSGEPL1 (O-sialoglycoprotein endopeptidase like 1)
- P2RX4 (purinergic receptor P2X 4)
- PAFAH1B2 (platelet activating factor acetylhydrolase 1b catalytic subunit 2)
- PDIA3 (protein disulfide isomerase family A member 3)
- PERP (p53 apoptosis effector related to PMP22)
- PKIA (cAMP-dependent protein kinase inhibitor alpha)
- PLP2 (proteolipid protein 2)
- POLR2J2 (RNA polymerase II subunit J2)
- PRPF39 (pre-mRNA processing factor 39)
- PRR15L (proline rich 15 like)
- RAB23 (RAB23, member RAS oncogene family)
- RFX7 (regulatory factor X7)
- RNFT1 (ring finger protein, transmembrane 1)
- RUFY2 (RUN and FYVE domain containing 2)
- SCYL2 (SCY1 like pseudokinase 2)
- SEMA3C (semaphorin 3C)
- SERTAD3 (SERTA domain containing 3)
- SLC25A40 (solute carrier family 25 member 40)
- SLC41A3 (solute carrier family 41 member 3)
- SLC6A14 (solute carrier family 6 member 14)
- SMG1 (SMG1 nonsense mediated mRNA decay associated PI3K related kinase)
- SMPDL3A (sphingomyelin phosphodiesterase acid like 3A)
- SNX16 (sorting nexin 16)
- SOWAHC (sosondowah ankyrin repeat domain family member C)
- SSR3 (signal sequence receptor subunit 3)
- SYTL2 (synaptotagmin like 2)
- TBL1XR1 (TBL1X/Y related 1)
- TET3 (tet methylcytosine dioxygenase 3)
- TIMM50 (translocase of inner mitochondrial membrane 50)
- TMEM230 (transmembrane protein 230)
- TNFRSF12A (TNF receptor superfamily member 12A)
- TRAF5 (TNF receptor associated factor 5)
- USP18 (ubiquitin specific peptidase 18)
- WARS2 (tryptophanyl tRNA synthetase 2, mitochondrial)
- YIPF5 (Yip1 domain family member 5)
- ZBTB38 (zinc finger and BTB domain containing 38)
- ZFYVE21 (zinc finger FYVE-type containing 21)
- ZNF211 (zinc finger protein 211)
- ZNF652 (zinc finger protein 652)
